Organism: Homo sapiens
Source: Harmonizome dataset LINCS L1000 CMAP Chemical Perturbation Consensus Signatures
Set type: small molecule perturbation
Association: gene-small molecule associations by differential expression of gene following small molecule perturbation
Measurement: gene expression by L1000 assay

Increased expression (253):
TIAM1, CSNK1A1, IKZF1, ABHD6, CDK19, MAPKAPK2, LMCD1, HERC6, GRP, SEPHS1, CFDP1, LPAR2, ID4, ZIC3, TMSB15A, SRGAP3, AFF2, PCMT1, CACNA1D, RHEBP1, PKIG, GRM1, TERF1, NVL, CISD1,
RASGRP1, RBM8A, TDRD3, MMP19, CD1A, USP12P1, IDH3B, NUSAP1, TRPC6, HS3ST1, MICAL2, CCR4, ABCG2, TGFBR3, NKAIN1, CEP57, RBMX, BCL11B, TRMT9B, LTBP1, IRX5, PPM1H, TBC1D19, NEBL, NELL2,
RCOR3, RABL3, CNTNAP2, SIGLEC1, HPGD, RGS11, SIRT3, TOX3, TMEM164, LCP2, MICU2, DNAL4, AMD1, SSBP2, ENPEP, CLIC1, NFE2, CHN2, FAABTP, ATP2B4, ABCA3, NECTIN3, FGG, GK3, PCF11,
YIPF1, POLR1D, CYP11A1, WNT5A, FGF4, HMGB1, KAT6A, FNBP1L, LRCH1, DPP4, CD4, HSD3B1, STAP2, IMPA2, ZNF253, CNOT7, TFCP2, DNAJC22, ADCY2, NEK3, PLEKHA8P1, SSTR2, SLC67A1, ZMAT4, CBLN1,
ITK, ITSN1, GCHFR, CDC42EP4, CDH17, NLRP2, ANXA9, SCGB2A2, WT1-AS, RORA, KPLCE, SHISAL1, RCBTB1, DHRS2, RUFY2, POLA1, TEAD3, H2AZ1, HMBOX1, ZNF117, FGFR1, BTG2, KCNK5, CLSTN2, SLC6A4,
POU3F1, HSPA8, ATP9B, IFT52, RALYL, ABCD3, ARL15, TEK, SAP18, CYP26B1, NOD2, NELL1, PCSK2, IL6R, MARCHF3, NRN1, TLCD3A, SNAP91, IRF9, H1-0, SPOCK2, C1orf115, CD5, ZNF273, PIGB,
OASL, MNDA, PLA2G4C, NQO2, TOE1, HYAL2, ASS1, PHKA2, GATA6, DPP6, SOX11, ZNF44, WT1, PCYT1B, ZNF93, UNC5B, TCF7, OPHN1, CNTLN, SULT1A1, DBP, PELO, CD84, SCGB1D2, USH1C,
SLCO2A1, NTS, IFNA7, EFHD1, FLVCR2, HOXC6, EDAR, DDC, C3orf18, N4BP2L1, ARHGEF3, FLRT3, TSPAN8, POGLUT2, ANPEP, C14orf132, RHOBTB1, DPPA4, RESF1, SV2B, NSUN6, LHX1, ENPP1, LRP8, IGSF6,
TNIK, ATP7B, SLC6A20, TYRO3, HEPH, CREB3L1, NFATC1, VASH2, MTF2, MAP3K5, NUP85, GPR39, DSTYK, ASB13, ZNF266, SHMT2, ZAP70, LAMB4, IARS2, DKFZP586I1420, MEG3, RNASE1, CYB5A, STXBP5L, FAM50B,
LONP2, PTGES, IL17RB, FCER1A, FBXW12, CALML4, CYP4B1, SOD1, HNF4G, TNFSF8, PDK3, TP53I11, COX16, RAB11FIP1, SH3GL2, WWOX, CCR3, CXADR, IL16, STAT4, ZBTB35, GAREM1, F8, STX3, FAM186A,
ADORA1, HESX1, PGRMC2

Decreased expression (271):
CASP7, DIPK1A, ACAA1, TNFSF18, LRPAP1, EPHA3, CEACAM7, PRPF4, RNF186, TBP, POLG2, ZC3H3, MAP4K4, SP140L, SAA4, TAP2, CD79A, POU2AF1, EDEM1, WASHC4, ZFHX4, ADAMTS7, RBMXL2, VPREB3, TPTE,
CHN1, JCHAIN, STRADA, FADS1, IL12A, SMCP, DNAJB6, RNF17, CCNB2, SESN1, SLC5A2, CCR6, NAA40, SPOUT1, CASP10, IL15RA, HOXD13, BMX, PLEKHM1, PGK2, LYST, CTC1, PDE1A, VGLL1, PLSCR1,
NCF1C, RAB29, TLX2, DCUN1D4, CD38, CDC42, NRIP1, HSD17B3, RPL10L, ZNF276, P2RX5, ADAMTS13, OPRL1, IL13RA2, PROZ, FCHSD2, PHF7, SLTM, CD177, NT5E, CCDC47, SPAG11B, TRPM6, SLC17A9, SPTBN2,
CYCS, BID, LEFTY1, HS3ST3A1, FGFBP1, AAMP, NOL8, INSL5, SPTLC1, CCT8L2, IRGQ, SC5D, ENTPD5, DDX42, LYZL6, SBNO1, DNAAF8, PDCD1LG2, INVS, TRIP11, CCT2, MDH2, PHF3, SPCS1, SPDL1,
FNDC11, EDN3, IZUMO4, TFDP3, TMEM140, ADAM3A, DUS2, GCGR, RAD23B, NXPE4, NANS, RPGRIP1, COL8A1, ACTL7B, CABYR, RECQL4, VCX2, TNFRSF17, HIGD1A, MAGEA11, LINC00939, FAM163A, P4HTM, FKBP11, MAT1A,
MKRN2, ZNF550, GLT8D1, EDDM3B, DNMBP, ZMIZ2, ACTB, MPDZ, PMPCA, KISS1, SIK1, ALPK3, CD58, SLC7A10, ALAD, UBASH3A, NKX3-2, KLF15, PABPC1, TRIP13, FTCD, DERL2, ZG16, HEXA, GGCX,
IPPK, SIRAL2, KYNU, PINK1, REPIN1, TBC1D2, ANKRD7, HCFC2, DAZL, AHCTF1, IL1A, RARS1, DCHS1, PYY, PLK2, ENTR1, SHCBP1, FAM120A, ELOA, PRKAR2A, TATDN2, CNKSR1, ARPC3, ACKR3, TSLIG3A,
GNE, ETNPPL, NOC2L, TCL1A, PLAT, UIMC1, CD74, MTMR1, CCDC85C, RFK, LOXL3, ITCH, PPM1G, MED9, RBM28, CEP85, TRAF2, GAPVD1, ODF1, CCDC106, GPR173, ACRV1, TEX13A, COL4A3, AMPD3,
UBQLN3, SLC9A2, ERP44, BHMT2, TNP1, FTSJ3, ISOC2, RAPGEF3, SLC31A2, CAPZB, TMPRSS6, OTUD4, UQCRC1, DNAAF5, MCTP1, CRIPT, PABPC3, SMAD9, MS4A12, IL18, ALDH4A1, GSTZ1, RAP2B, GPR20, PRRG4,
ADGRL3, GPX5, KLK12, PAX5, SIX6, TMEM242, SRM, FNDC8, NXPE3, FAF2, PRAME, MAGEC1, IL21R, SMURF2, MUC7, CFP, CNGA1, PACS1, SLC26A3, ZNF215, PCDH7, RIC8B, ITSN2, FXYD2, UBE3B,
PRKAR2B, SDF2L1, SV2A, DEFB126, SERPINA7, ATP2A3, CRYAA, ZBTB40, UBA3, PDE4B, BICDL1, PRM2, LECT2, PLG, PDCD6IP, FKRP, CCDC70, FOXE3, NKIRAS2, ITGAE, ITPRID2

Gene set: BRD-K90697691
